Organism: Homo sapiens
Source: Enrichr library RNAseq Automatic GEO Signatures Human
Set type: genes differentially expressed between conditions of a GEO RNA-seq study

Up-regulated or higher (250):
ABCA4, ABCC2, ABCC3, ABI1, ACSS2, ACVR1C, ADGRG1, AKR1C1, AKR1C2, AKR1C3, AKR1C7P, ALDOC, ANKH, ANKRD12, ANKRD29, ANKRD37, ARHGAP22, ARHGAP24, ARMCX3, ASS1P12, BEX3, BHMT2, BIN1, C10orf90, CAMK2N1,
CARD19, CBR1, CCDC110, CCDC149, CCDC32, CDKN1A, CDKN2B, CHST1, CLEC2D, CLIP2, CLN8, CLVS2, CMTM7, CMYA5, CPEB1, CPEB4, CPNE8, CRTAM, CRYM, CTD-2370N5.3, CYP19A1, DEDD2, DENND11, DNAJB9, EFR3B,
EGF, EGLN3, ELAPOR1, ELK3, EMC3, EPB41, EPB41L1, EPHX1, ERRFI1, F13A1, FAH, FAM216B, FAM89B, FAM8A1, FASN, FBXO30, FBXO32, FBXW10, FBXW7, FDFT1, FLYWCH1, FTH1, FTH1P10, FTH1P20, FTL,
FZD8, G6PD, GAREM1, GAS7, GCLM, GCNT3, GDF15, GEM, GID4, GNB5, GNPDA1, GOLGA8IP, GPD1L, GPR132, GPR155, GPR68, GRAMD4, H2AC18, H4C8, HEBP1, HIPK3, HK2, HMGCR, HMGCS1, HMOX1,
HSD17B11, HSD17B7, HSPB8, IDH1, INSIG1, IRF2BP2, IRF2BPL, IRS1, ITGA2, IVNS1ABP, KBTBD11-OT1, KCNAB2, KCNK12, KDM3A, KDM6B, KITLG, KLHL21, KSR2, LDLR, LDLRAD4, LHFPL2, LMO2, LPIN1, LRP10, LY96,
MAFG, MAK, MAP1A, MAP3K2, MAP4K4, MAPRE3, ME1, MEGF9, MMP14, MRO, MVD, MVK, MXD1, MYBPH, NCK2, NCOA3, NET1, NEU1, NPC1, NQO1, NR0B1, NR1H2, NRIP1, NTAN1, NTPCR,
OSGIN1, PANX2, PDP2, PDZRN3, PELI3, PFKFB4, PGD, PGM2L1, PHC2, PHETA1, PHLDA1, PIERCE2, PIP4P2, PIR, PLIN2, POPDC3, POU2F2, PREX1, PTPRE, PTPRU, RAB4B-EGLN2, RAB9A, RALGDS, RDH10, RGS17,
RICTOR, RIT1, RNF217, RNMT, RP11-326A19.5, RP11-443P15.2, RP11-566K11.2, RP11-762I7.5, RTL5, S100A13, SARAF, SATB1, SCD, SEMA3E, SEMA6D, SH3BP5, SHROOM4, SLC1A1, SLC23A2, SLC25A36, SLC45A3, SLC49A4, SLC66A1, SLC6A6, SMIM1,
SMIM29, SMOX, SOBP, SOX5, SPRED1, SPRED3, SQSTM1, SREBF2, STARD4, STEAP3, STX1A, SVIL, SWT1, SYNDIG1, SYT13, SYT7, TALDO1, TBX3, TBXAS1, TCEAL9, THBD, TKT, TLK1, TM7SF2, TMC5,
TMEM243, TMEM63B, TMEM65, TNFSF4, TNK2, TRIM16, TRIM16L, TRPS1, TSC22D1, TSC22D4, TSGA10, TXLNB, UBE2H, UBL3, UBTD1, UNKL, UPP1, USF2, VEGFB, WDR26, YPEL5, ZBTB22, ZBTB7A, ZBTB7B, ZMIZ1

Down-regulated or lower (250):
EME1, TTK, CCNA2, NSD2, CTNNAL1, TRIM59, LATS2, MYEF2, HROB, NCAPG, SPECC1L, CDC20, CDC7, NDC80, IQGAP3, PFAS, DMC1, HMMR, ZNF217, RP11-564D11.3, TIMELESS, KIF18B, WEE1, DTYMK, AP1S3,
CENPO, SKA1, MPHOSPH9, CDK1, SULF1, MKI67, NUAK2, BMP4, SYNE2, DDX12P, PRR11, NEK2, CCNB2, WDFY1, RAP1GAP2, WDR62, BARD1, CEP55, PLK4, PRIM2, MYBL2, KIT, CDKN2C, MYOCD, KIF20A,
DEPDC1, LHFPL6, PHF19, CDCA5, BRCA1, HASPIN, MTCL2, ERCC6L, LMCD1, OIP5, LY6K, AMOTL2, BUB1B, ANLN, RTL3, CCDC150, KLHL13, PRC1, KIF15, RACGAP1, H2AZ1, ARHGAP33, CDC50B, APOBEC3B, CEMIP,
GINS4, PALM2AKAP2, BIRC5, CALM3, TYMS, RALGPS2, CDCA2, POLH, KIF24, SUV39H1, ELN, CDCA3, EZH2, JADE1, KIF18A, SGO1, MCM5, DIAPH3, FOXM1, ECT2, BRIP1, DNMT1, INCENP, BUB1, TK1,
KIF11, NRM, HMGN2, POLE, TRIM29, RNF26, KNTC1, KIF22, FANCG, NASP, ZWILCH, KRT7, NUDT1, SGMS2, RAD51AP1, FANCD2, STIL, DEPDC1B, HJURP, CIT, ODF2, CEP85, GTSE1, TRIP13, NCAPH,
ESCO2, SMG1P4, TMEM106C, NCAPG2, CENPL, LIMA1, CCBE1, CYTH3, SERAC1, TICRR, KIF2C, HMGB2, C21orf58, PRIM1, UBE2C, C4orf46, NEMP1, RNASEH2A, SH2D4A, EID3, NLGN1, ARHGAP11A, STX2, CENPM, PLK1,
NUF2, DBF4B, RASSF1, EZR, TCF19, TPX2, RP11-174O3.3, AC243687.1, CCNF, PSRC1, RP11-381E24.1, STMN1, SAE1, RHNO1, BCL2L12, FANCA, HMGB3, HYLS1, WDR90, HIRIP3, TMPO, CENPF, CCDC18, UBE2T, AURKB,
SKA3, PIMREG, CKAP5, CDCA8, MYO19, CKAP2, REEP4, FANCI, FBXO5, MYBL1, POC1A, PBK, DYNC2I2, KIF4A, C1QTNF2, CENPU, TACC3, SACK1D, EPB41L4B, KPNA2, MDC1, KNL1, PTTG1, ADRB2, CEP128,
SLC4A8, CENPW, MASTL, CKAP2L, ESPL1, MGAT5B, XRCC3, CDC25C, LIG1, RFWD3, RBMS3, ARHGEF16, DONSON, PITPNM3, MELK, SNRPCP3, MXD3, AC004381.6, FAM86EP, KNSTRN, CKB, EXO1, NCAPD2, ARHGEF39, SPC24,
SPAG5, HAPLN3, TEK, TROAP, AURKA, LMNB1, XKR5, CENPE, DLGAP5, KIF23, RCAN1, CEP152, RFC4, POLQ, CCNB1, RFX2, SHCBP1, UHRF1, TEDC1, TOP2A, NUSAP1, MARCKS, KIFC1, RP11-844P9.2, TRAIP

Gene list: Osteoarthritis Chondrocytes Autotaxin Inhibitor GSE151937 1
Study: GSE151937
